Organism: Homo sapiens
Source: Harmonizome dataset Tahoe Therapeutics Tahoe 100M Perturbation Atlas
Set type: drug perturbation
Association: gene-drug perturbation associations by differential expression of gene following drug perturbation
Measurement: gene expression by RNA-seq

Increased expression (100):
PDE10A NALF1 CALCA GRIK1 TENM1 TOP2A VGF SMOC1 RIMS2 INHBA TXNRD1 PDE4B PCSK1 CPE SNAP25 MCL1 FGF14 ADARB2 MYCBP2 SASH1 PLCB1 CACNA1D ARHGAP26 PRKDC CENPF
PTCHD4 DST PDE4D SLC7A2 FAT1 RIT2 MYH9 HUWE1 MKI67 MDGA2 PDK4 AP1S3 AOPEP TENT5A COL22A1 PCCA ASPH NBEA ARB2A PELI2 IRS2 SMC4 SCG2 TOX STAT1
IGF1R NR3C1 NIPBL CHST8 PITPNC1 SMYD3 CNTNAP2 FOS SYT1 BCAS3 EIF2AK2 ASIC2 CDH12 SIK2 EFNA5 PSD3 MT2A DOCK5 EGR1 FBXL17 RNF213 AHR PPARGC1A SMC1A HNRNPU
TUSC3 RABGAP1L VPS13B EXT1 PEX5L NR4A1 PCM1 KCNE4 CNKSR3 MACF1 HNRNPA2B1 UGGT2 RAD21 HSP90AB1 NCOR1 MKLN1 SPTBN1 GMDS TBC1D5 KIF26B RPH3AL DGKD NOVA1 HMGB3 CBX5

Decreased expression (100):
- NDRG1 (N-myc downstream regulated 1)
- HSP90AA1 (heat shock protein 90 alpha family class A member 1)
- HSP90B1 (heat shock protein 90 beta family member 1)
- GBE1 (1,4-alpha-glucan branching enzyme 1)
- DTNA (dystrobrevin alpha)
- ZNF292 (zinc finger protein 292)
- PLOD2 (procollagen-lysine,2-oxoglutarate 5-dioxygenase 2)
- GRB10 (growth factor receptor bound protein 10)
- ERO1A (endoplasmic reticulum oxidoreductase 1 alpha)
- FAM162A (family with sequence similarity 162 member A)
- NKAIN2 (sodium/potassium transporting ATPase interacting 2)
- PGK1 (phosphoglycerate kinase 1)
- CAMK1D (calcium/calmodulin dependent protein kinase ID)
- JAM3 (junctional adhesion molecule 3)
- RPS8 (ribosomal protein S8)
- CA8 (carbonic anhydrase 8 (inactive))
- WDR45B (WD repeat domain 45B)
- ERRFI1 (ERBB receptor feedback inhibitor 1)
- FAM13A (family with sequence similarity 13 member A)
- GPC6 (glypican 6)
- VEGFA (vascular endothelial growth factor A)
- RPL26 (ribosomal protein L26)
- RORA (RAR related orphan receptor A)
- ESRRG (estrogen related receptor gamma)
- EGLN3 (egl-9 family hypoxia inducible factor 3)
- MXI1 (MAX interactor 1, dimerization protein)
- RAB40C (RAB40C, member RAS oncogene family)
- SREBF2 (sterol regulatory element binding transcription factor 2)
- MBNL2 (muscleblind like splicing regulator 2)
- SLC5A3 (solute carrier family 5 member 3)
- NAP1L1 (nucleosome assembly protein 1 like 1)
- WSB1 (WD repeat and SOCS box containing 1)
- PFKFB4 (6-phosphofructo-2-kinase/fructose-2,6-biphosphatase 4)
- HSPA5 (heat shock protein family A (Hsp70) member 5)
- P4HB (prolyl 4-hydroxylase subunit beta)
- KMT2E (lysine methyltransferase 2E (inactive))
- MEF2A (myocyte enhancer factor 2A)
- GNAS (GNAS complex locus)
- RPS27 (ribosomal protein S27)
- PDK3 (pyruvate dehydrogenase kinase 3)
- SRP54 (signal recognition particle 54)
- AKAP10 (A-kinase anchoring protein 10)
- HSPH1 (heat shock protein family H (Hsp110) member 1)
- RPS17 (ribosomal protein S17)
- RPS2 (ribosomal protein S2)
- FHIP1A (FHF complex subunit HOOK interacting protein 1A)
- RPL37A (ribosomal protein L37a)
- DENND1A (DENN domain containing 1A)
- KDM3A (lysine demethylase 3A)
- HILPDA (hypoxia inducible lipid droplet associated)
- RLF (RLF zinc finger)
- LOC112694756 (uncharaterized LOC112694756)
- RABGEF1 (RAB guanine nucleotide exchange factor 1)
- PTGS1 (prostaglandin-endoperoxide synthase 1)
- RPL23 (ribosomal protein L23)
- CDON (cell adhesion associated, oncogene regulated)
- TPT1 (tumor protein, translationally-controlled 1)
- RPL36 (ribosomal protein L36)
- ZNF395 (zinc finger protein 395)
- CABIN1 (calcineurin binding protein 1)
- IQSEC1 (IQ motif and Sec7 domain ArfGEF 1)
- RPS20 (ribosomal protein S20)
- TRA2A (transformer 2 alpha homolog)
- MKNK2 (MAPK interacting serine/threonine kinase 2)
- UGP2 (UDP-glucose pyrophosphorylase 2)
- PTMA (prothymosin alpha)
- RPL12 (ribosomal protein L12)
- GOLPH3L (golgi phosphoprotein 3 like)
- EYA2 (EYA transcriptional coactivator and phosphatase 2)
- SCARB1 (scavenger receptor class B member 1)
- RAB7A (RAB7A, member RAS oncogene family)
- TFF3 (trefoil factor 3)
- LIMCH1 (LIM and calponin homology domains 1)
- RPS6 (ribosomal protein S6)
- P4HA1 (prolyl 4-hydroxylase subunit alpha 1)
- NEMF (nuclear export mediator factor)
- TSPAN9 (tetraspanin 9)
- MGAT5 (alpha-1,6-mannosylglycoprotein 6-beta-N-acetylglucosaminyltransferase)
- SERGEF (secretion regulating guanine nucleotide exchange factor)
- ZMAT4 (zinc finger matrin-type 4)
- INSIG2 (insulin induced gene 2)
- RNF24 (ring finger protein 24)
- SERPINH1 (serpin family H member 1)
- ZSWIM6 (zinc finger SWIM-type containing 6)
- RPLP1 (ribosomal protein lateral stalk subunit P1)
- IGFBP5 (insulin like growth factor binding protein 5)
- RPS12 (ribosomal protein S12)
- SDK1 (sidekick cell adhesion molecule 1)
- KDM4B (lysine demethylase 4B)
- FBXO42 (F-box protein 42)
- ARF1 (ARF GTPase 1)
- ERLEC1 (endoplasmic reticulum lectin 1)
- LRFN2 (leucine rich repeat and fibronectin type III domain containing 2)
- PKIB (cAMP-dependent protein kinase inhibitor beta)
- RYBP (RING1 and YY1 binding protein)
- MRPS6 (mitochondrial ribosomal protein S6)
- NOP58 (NOP58 ribonucleoprotein)
- ZNF33A (zinc finger protein 33A)
- RPS11 (ribosomal protein S11)
- SCD (stearoyl-CoA desaturase)

Set: Perindopril (erbumine)_SHP-77
Perindopril (erbumine) perturbation in SHP-77 cell line (Tahoe Therapeutics)
